HIPK2 KD human GSE43881 sample 2873
Homo sapiens, Enrichr library Gene Perturbations from GEO

Study: GSE43881
Set type: genes differentially expressed after knockdown, knockout, mutation or overexpression of the named gene
Resource: http://www.ncbi.nlm.nih.gov/geo/

Up-regulated or higher (264):
ALAS1, ALDH9A1, ANAPC13, ANXA5, ARF4, ARF5, ARPC3, ATG3, ATIC, ATP5F1B, ATP5F1E, ATP5MF, ATP5MK, ATP6V0B, BEX3, BNIP3, C12orf57, C1QBP, CALM2, CAPZA1, CBX1, CCNG1, CCT2, CDC123, CHCHD10,
CHP1, CIAO2A, CIAO2B, CLPP, COX8A, CREG1, CWC15, DANCR, DAP3, DCK, DDT, DDX47, DLD, DYNLT1, EEF1A1, EEF1A1P9, EEF1B2, EEF2, EIF3D, EIF3I, EIF4A2, EMC4, EMC6, ENOPH1, FAM162A,
FAU, FIS1, FSAF1, FTH1, GABARAP, GAGE3, GAGE8, GCH1, GET1, GGCT, GLO1, GNAS, GNG10, GNG5, GOLGA5, GOLPH3L, GOT2, GPR160, GSTM3, H2AC19, H3P6, HADHB, HEXB, HIGD2A, HMGCS2,
HNRNPAB, HOXC6, HSP90AB1, HSPB1, HSPD1, IARS1, ID1, INTS8, IRF2BPL, KARS1, KHDRBS3, KRTCAP2, LAPTM4A, LASP1, LDHA, LDOC1, LGMN, LOC730101, LTAP1, MAGEA1, MAGEA3, MAGEA6, MAGED1, MALAT1, MAPK1IP1L,
MARVELD2, MCUR1, MDH2, MEA1, MEST, METTL23, MGST2, MICOS10, MIEN1, MIF, MIR4453HG, MLH1, MOAP1, MORF4L2, MRPL18, MRPS24, MRPS6, MT-ATP6, MT-CO1, MT-CO2, MT-ND2, MT-ND4, MT1H, MYL12B, NAA20,
NACA, NARS1, NDUFA1, NDUFAB1, NDUFB1, NDUFB10, NDUFB11, NDUFB3, NDUFB5, NDUFB6, NDUFS2, NDUFS5, NEDD8, NEK7, NHP2, NMU, NOP10, NUP107, NUPR1, OAZ1, PABPC1, PABPC3, PCLAF, PDHX, PEBP1,
PFDN2, PGAM1, PHGDH, PHYH, PIGY, PITPNA-AS1, PMPCA, PNRC2, POLR2I, POLR2L, PPP1R8, PPP2CB, PSMA6, PSMB1, PSMB4, PSMC1, PSMC6, PSMD14, PTTG1IP, RAB13, RNASEK, RPF2, RPL10, RPL12, RPL13AP6,
RPL14, RPL15, RPL18AP3, RPL19, RPL21, RPL22L1, RPL23, RPL24, RPL27, RPL27A, RPL28, RPL3, RPL30, RPL31, RPL32, RPL38, RPL39, RPL41, RPL8, RPLP1, RPN2, RPS11, RPS13, RPS14, RPS19,
RPS24, RPS25, RPS26, RPSA, RRM2, RTN3, SAT1, SELENBP1, SERBP1, SF3B2, SKP1, SLC25A3, SLC25A6, SLIRP, SMAD9, SMCO4, SMDT1, SMIM15, SMYD3, SNHG8, SNRPD2, SNRPD3, SOD1, SPATA20, SRP9,
SRRM1, SRXN1, STARD7, STRADB, TCEAL4, TCP1, TIMM8B, TMA7, TMBIM4, TMBIM6, TMEM126A, TMEM14A, TMEM183BP, TMSB10, TMSB4X, TOMM20, TOMM5, TOMM7, TRMT112, TSTD1, TTC19, TTC3, TUBA1A, TUBA1C, TUBA4A,
UBA52, UBB, UBE2E3, UBQLN2, UFD1, UPRT, UQCRFS1, UTP3, VBP1, VPS28, WAC-AS1, WASHC3, YIF1A, ZNG1A

Down-regulated or lower (336):
HERPUD1, LOC100129361, NIPSNAP3A, DHX15, UBE2S, ACTB, NPM1, SPCS1, MRPS33, UQCRC2, ERP29, GOLGA8H, GPX4, TIMM13, UQCRQ, RPL17, IGFBP3, SUMO2, IFT25, UQCRB, TRMT10C, SEC61B, RCN1, BLOC1S6, SMS,
TMEM147, PRR11, SRP54, ABRACL, GAGE5, TPT1, GPX1, RAD21, RRM2B, PRDX3, TMEM38B, CNBP, PSMA4, EBPL, RPL7, TUBB3, BTBD1, PTGES3, PPP1R15B, RPS2, RPS9, DHX29, COLEC12, SHTN1, CBX3,
ANP32E, KPNB1, HNRNPC, SMC4, CCT3, SCOC, GCSHP5, EIF4A1, MRPL49, GRHL2, TSPAN3, TUBA1B, GINS1, PPIL1, MRPL3, RPS18, RHOA, RPL9, SLC71A1, MRPL33, DNAJB11, TWF1, LMNB1, GARS1, UBC,
NDUFA9, CFL1, RPL4, AIDA, GAGE12E, GTF2A1, RPS6, CKB, HOXA10, SELENOS, GAGE12C, MAL2, DDX21, RPS27A, ABHD10, ATP5ME, NUF2, LMAN2, ORC6, SPTSSA, CMBL, TSNAX, YWHAZ, XPOT, CHPT1,
COX7A2, POLE3, RBM3, SHCBP1, DPM1, SRP19, RPS27, HIF1A, H4C3, PCNP, RPL10A, HSD17B4, UGT2B15, COX7A2L, HSPA8, INSIG1, H2BC12, RNF11, SHLD2, SF3B5, EIF3E, ACTL6A, CNIH1, PAN3, MARCKSL1,
RCN2, KHDRBS1, HMMR, SEC61G, UBE2V1, MT-CO3, DYNLT3, EIF4H, RPLP0P6, TSPO, GTF2H3, PSMD2, SEC23A, UGDH, DAD1, CHCHD2, SERINC5, PSMB5, CENPH, LBR, MRPL24, YWHAB, IDH1, RPL11, EID1,
STT3A, TERF2IP, PDIA6, GASK1B, NDUFAF8, NBPF11, MRPS27, AMD1, GTF3C6, SMNDC1, DLGAP5, TOMM6, COX4I1, LTN1, C5orf15, PTMAP5, RPS17, TMED7, TM2D3, MACIR, SELENOK, SLC25A5, GNL2, HSP90AA1, ACADSB,
CREB3L4, S100A11, BCAP31, NDUFV2, NDUFAF4, DECR1, PRDX1, FOLH1, GOLM2, TCEAL9, OSTC, MORF4, FOLH1B, STEAP2, SPHAR, PRDX6, APP, NUCLEOLIN, CKS2, H2AZ1, NPTN, TMEM167A, EEF1G, MINPP1, MANF,
RPL22, CRY1, HERC2P9, ROMO1, UBE2NL, CILK1, SCD, RPS7, FAIM, UGT2B17, MRPL20, KIAA1191, ARFGAP3, SMN2, HNRNPH2, SARAF, NUCB2, DEPDC1B, HNRNPA1, SEC13, GTF2H2, MSMO1, SEPHS2, TCEAL1, SGPP1,
ILF2, SLC33A1, ECH1, ITGAV, ATP5IF1, MMADHC, HMGCS1, RPL36, SRSF11, CLIC1, SRSF8, RPLP0, C14orf119, ACSL1, PSMA7, PHAX, TMEM123, STEAP1, ORMDL2, ADAMTS1, HLTF, COA6, UBE2T, RAI14, SKIC8,
RPL7L1, QNG1, SELENOF, MAGEA12, UBA3, TOMM22, ABCE1, PSMD10, PTP4A1, NUP35, ACTG1, ACADM, CLTC, ATP1B3, MIR1244-3, RPL37A, CHERP, NOP58, SDCBP, TMX2, NACA4P, SSR2, GMNN, WNT5A, COA4,
YARS2, MT1HL1, PBK, BROX, OR51E2, YAP1, NDUFB9, MRFAP1, PRNP, RPS21, HSPA1B, PSAT1, METAP1, MME, MT2A, MT-ND3, ASF1A, CCT6A, PRKAR1A, RANBP6, MAOA, LRRN1, PARK7, BZW1, GUSBP15,
CTSH, EAF1, RAN, RPS28, GTF2H2C, RPS8, STARD4, KPNA2, TMEM106C, GGH, SUCLA2, TMT1A, SYPL1, YRDC, ETFA, CHAC2, MRPL21, GOLGA6L5P, PHB2, HMGN1, CCNC, TPD52, ISOC1, ERH, HAT1,
SNRPE, CRNDE, HNRNPF, NME1-NME2, HNRNPA2B1, MRPL27, SLC44A1, TMEM263, SERP1, LAP3, TMED2
